Set: ME-31-RM40_10uM (part 2 of 2)
Species: Homo sapiens
Database: Harmonizome dataset NIBR DRUG-seq U2OS MoA Box Gene Expression Profiles
Description: Dose=10uM, (E)-3-[4-[(2-carbazol-9-ylethylamino)methyl]phenyl]-N-hydroxyprop-2-enamide, Histone Deacetylase (HDAC) Inhibitors targeting HDAC9, HDAC5, HDAC7, HDAC8, HDAC11, HDAC10 (Novartis, 11058122)
Link: https://pubchem.ncbi.nlm.nih.gov/compound/11058122
Set type: drug perturbation
Association: gene-drug perturbation associations by differential expression of gene following drug perturbation
Measurement: gene expression by RNA-seq

Decreased expression, continued:
MPRIP, COL16A1, PCBP4, TMEM45A, EPC1, CTDSPL, MCM3, SRSF7, EDIL3, NME3, CAPZB, PDAP1, FOXD1, RNPEP, CHD3, CRMP1, BID, UCP2, KRT18, SNX6, MOB1A, SNRPA, CAPRIN1, DTX3, ALDH9A1,
WSB2, PA2G4, ATP5PB, FTSJ1, SET, SPAG7, MED10, PSORS1C1, SOX12, NDUFS2, MTLN, SUV39H1, PGRMC2, S100PBP, GTF2IRD1, MRPL58, PFN2, SYNJ2BP-COX16, MED28, FGF1, NPC2, MRPL20, PSMD7, PRKRA, RNASEH1,
DDAH2, DAZAP1, RCC2, CERS2, MSL1, ACKR3, PABPC1, GSTO2, TRPM2, RXYLT1, CCT4, TMEM109, ARID1A, SF3B4, TNS3, VPS35L, BLMH, MAPKAP1, PPIL1, MYL2, GPC6, CRTC3, NCS1, GAR1, ATP5F1E,
MOV10, TIMM9, TMEM123, MAGEA12, CALR, COMMD9, LTBR, ARL2, MRPL11, PARK7, CCT6A, SNX5, CIRBP, STRA6, BRD3OS, CNBP, PARD6G, PTGES3, ANXA3, UBAP2L, ACTR3, AURKA, ECI1, AKIP1, FOSL2,
MRPL33, YY1, ZBED11, RBMS2, PPP4R1, VAMP8, CENPN, NQO1, TOMM40, PTPMT1, SRSF2, GPATCH4, PRPF19, SIVA1, ARPC1A, HIRIP3, GSTM4, TRIM5, MED22, NCSTN, C22orf39, ARPC2, NCKAP1, MRAS, LAMP1,
DHRS4L2, PCNX4, TRIM28, MAGED4B, AMOTL1, TIMM17B, SKA2, RCOR3, AVEN, TSEN34, TCP11L1, DENR, CCDC12, PXDN, PHB2, SAE1, DCTD, DDB2, CST3, PIGT, WDR82, CCNG1, HMGN4, ANO2, NAP1L4,
LSM1, PRPF8, EPDR1, RTF2, EIF3I, CDH2, NUTF2, SEPTIN8, CANT1, SMAGP, VEGFB, TGFB2, CAPNS1, GSTZ1, CTBP2, COPS4, MGAT4B, CIAO2A, POLE3, SEPTIN9, EPB41L3, MSI2, DYNLT1, PYM1, KRT8,
UQCC3, SMIM7, PFDN2, NUBP2, SLC25A13, POLD1, GPC1, SERBP1, TCF7L1, MINDY4, CAMK1, SHC1, BMP5, ITGA3, DPF2, PPP2CA, PRAF2, ZNF655, TLCD3A, EIF2AK2, UCK2, AFG3L2, ANXA5, NOP10, CAP1,
PPP1CC, CAMTA1, VPS26A, CTPS1, NXT1, CKAP5, ARHGEF17, HNRNPF, WDR13, CCDC50, NDUFAF2, LSM5, C12orf75, CSNK2B, MSRB2, HNRNPA3, HSPA8, EVA1A, RAD23B, ILF2, TMEM98, OGFRL1, TBCD, PPP1R13L, ZYX,
PLP2, OLA1, MTG1, CARM1, TIMCC, FKBP3, PRRC2B, NCF2, RCC1L, TMEM222, GLO1, MED13, RFLNB, NDST1, DPH5, SOAT2, FLOT1, VPS4A, SLC12A7, IRF2BP2, NIBAN2, TGM2, PCLAF, UBAC2, GNG12,
TMEM230, PIGW, DPM3, SH3KBP1, CSDC2, HACL2, PPP1R11, C8orf33, C19orf33, EID1, SMIM44, TIAL1, CTNNA1, PSAT1, PPM1G, C1orf216, LINC02762, P3H4, CMTM7, LRRN1, KHDRBS1, ATP5MC1, ABCF2, NOL10, TM4SF1,
PSMA7, AOX1, RBMX, SPAG5, ITM2C, INTS14, CENPA, HTR1D, CHURC1-FNTB, DHX15, XRCC5, DYNLRB1, DAXX, GLS2, DMAC2, ACOD1, CUL4A, DMAC1, TMEM200C, PARP2, HTATIP2, MCM6, BAZ1B, TSEN15, TRIO,
EFR3A, HIKESHI, CANX, LAMTOR4, HNRNPR, MRPS16, ALDH16A1, TAX1BP3, CLTC, MXRA8, TRPC4AP, SRPX, PIAS3, ZFAND3, PKN2, STEAP3, HOXC6, RPN2, ANAPC13, KCNJ3, CDC16, IPO4, KAT8, LANCL2, RTL8A,
TMEM268, SGCB, CTCF, SNX12, ARF3, IDS, GTF2A2, ENO1, ASPH, DIPK1B, CLNS1A, PEMT, WDR77, LSM14B, SPC25, UBE2I, LIMS1, PRKAG1, SH3BGRL3, MAPK12, CDK14, PHGDH, PAPOLA, ADCY8, VPS45,
CCNB2, MRPL49, DDX3X, ERI3, IGFBP7, TP53, RAPGEF1, PDCD2, KRT34, SLC25A17, UBE2N, JPH3, EBPL, WNT6, MRPL12, VDAC1, NADK, BMP4, PKP4, S100A6, AIFM2, CUTA, DNAJA1, SNUPN, ADAR,
SSNA1, GID8, OST4, FBLIM1, MANBAL, PER3, SNX3, ATL3, POLA2, ACAA2, EIF2S2, CD99, COPS2, UBE2J1, TCF12, BORCS7, MAGEC1, CENPV, ARPC5, TUSC1, DCTPP1, GINS2, FEN1, MCFD2, FAM171A1,
HNRNPLL, PHLDB1, PFKM, GSDME, HPS4, SLC39A1, TFG, LMNB1, PKIB, NACC1, HP1BP3, CTBP1, UBE2K, HIF1A, RABL6, SDF4, NACA, DNMT1, ZNF32, DDX39B, CDKN2C, MAP3K20, NCK2, FZD2, TSPAN31,
FAM20B, MATR3, SVIP, VTI1B, SPACA6, PTRHD1, NTM, TSSC4, ESYT1, PPP2R1A, SMCO4, MRPL15, PPIC, DHRSX, TAF6, SCHIP1, CCDC167, RAB2A, NELFE, TLK2, ARFGAP2, AEN, RFK, XBP1, CSTF1,
ADAM9, ATRAID, BCL9L, SUPT16H, NDUFAF3, MTMR2, PCBD2, NCOA5, OSGEP, ZNF444, CDC123, MYBL2, EIF5, TRA2B, SLC7A1, SERPING1, TK2, PAICS, SF3A3, PSMB8, RABL3, NTAN1, DMKN, INTS9, OLFML3,
DHX9, TIMM44, GPN1, PTK2, TMEM250, MAP4K4, SMAD3, RNF26, PRNP, TCAIM, EIF2B5, RAI14, SH3BP4, CISD3, SRP72, TP53I3, FUNDC2, COPZ2, COPS3, PLCB3, HBP1, F2R, TMEM126A, RBBP4, MAB21L4,
EIF2AK4, PALLD, KIF20A, SACK1H, TBC1D1, SRP9, SLC25A5, NEDD4, QSER1, SDHAF2, DAZAP2, POLR2M, PHETA2, TNS1, UBE2R2, HOXB3, SREBF2, RCAN3, HEBP2, MRTO4, TP53I11, PNKP, ARHGAP31, FAM111A, PKM,
NDC1, LTBP3, CTSL, NDUFA9, APOLD1, LASP1, TPI1, ACBD6, TMPO, TXN2, PARP14, SEPTIN11, FIZ1, BCCIP, UBE2D2, PLPP2, PRR5L, NT5DC2, GLI3, ARMC6, SETD7, OTUB1, LSM10, UBE2Q1, RTL8C,
MRPL3, ANKRD11, CSTB, USP40, ZNF16, RANGRF, ATP5MC2, CLPP, ADGRE5, FOXP1, BCAT1, HDLBP, DUSP12, TMX2, HACD3, SSR2, MED6, MYDGF, LSM12, TRAPPC1, MED24, CHAMP1, VPS33A, RAP2B, IPO9,
P3H3, ACO1, YWHAZ, LRIG1, UBAC1, DERA, GPC4, ZNF749, LRRC42, SYNGR1, NRM, POLR1A, URM1, CDH13, CTXN1, CS, WWC1, HSBP1, FADS2, CNPY4, SSR1, ZC3H7B, NIPSNAP1, MAP1B, C8orf88,
MKI67, NDUFC1, KCNH8, NUDT2, SCMH1, MMP23B, FOXM1, CNOT9, B4GALT1, ANAPC7, PSMB2, METTL3, ARID1B, SLC7A11, KIF4A, FKBP2, DEGS1, OXCT1, NCAPH2, ZFPL1, TBL1XR1, CDV3, SMURF2, MICAL2, GANAB,
LCTL, CSK, GAS6, BTN3A3, NR2F2, STAC, DUSP3, MLST8, SNRPA1, WBP11, PHF10, COA3, MAP4, MMP14, PRCC, EDA2R, ATG5, PPP2R5E, UQCC1, RPP25L, STAU2, HNRNPDL, MRPL52, HSPB8, ASXL1,
PLK2, POLR1B, NAE1, CSNK1D, UGDH, EEF1A2, BBX, NDUFB2, KIF3C, BAG6, PHF23, KIF11, ISCU, IRS1, MORF4L2, FAM219B, YAP1, HDAC8, HNRNPA0, CHD1L, GATD1, BLOC1S1, NDUFS5, CREB1, POLDIP3,
CPNE1, NIPSNAP2, PIGU, ATAD5, ZMPSTE24, IQSEC2, SEM1, NMT2, AGTRAP, HSPD1, SLC12A5, C11orf68, MIA3, KRT33B, RBM23, TARDBP, MLLT11, ACOT2, TMSB15C, URI1, PFKL, ERBIN, VBP1, MRPS21, SNAPC1,
USP39, NUAK1, TIA1, DLG5, PIGBOS1, SYNCRIP, GNL3L, NR2F6, GLRX, ALKBH4, LAMP2, ALPK2, EIPR1, ANTXR1, ZNF185, EIF2S3, FLRT2, ITM2B, ZBTB45, TOR1A, SEC14L3, SCD, PARVB, SREK1, PATL1,
HMGN2, NDUFA7, PUM2, OIP5, FAM120A, FCF1, TENM2, CYB5A, DLGAP5, POLR3E, COL12A1, SIK3, LRR1, MGME1, PITPNB, CNN2, WNT5B, PRDM11, SENP3, RUSC1, HLA-C, NCOR1, STARD3NL, RBPMS2, ANP32E,
CBFB, MTPN, TMCO4, VSTM1, NIN, TRIAP1, CENPB, CFL2, PSMG2, MRPL24, RPL30, ZC3HC1, THOC7, ZBED3, DNAJC25-GNG10, CDK1, VANGL1, CMPK1, TPD52L1, TMEM39B, ABHD4, MCCC2, SF3A1, CCNB1, SLC61A1,
GTF2H1, GTPBP6, HSPB2, RGS19, FANCD2, ZC3H15, WWC3, SERF1A, CPSF6, SND1, YPEL5, RWDD1, ZPR1, COPA, JADE2, TMEM254, EXOC5, PUF60, SRSF1, WWP2, PSMA4, ORAI2, AKT2, PCOLCE, CMSS1,
LIF, SNW1, HOXC11, PBK, PGAP3, ISOC2, HMGA1, BCLAF1, CNIH4, RPLP0, TAF7, WIZ, UCKL1, CPSF4, NSD1, UBAP1, TAB2, WTAP, SHC2, TRIM8, BIN1, RIC8A, POLR2E, NOTCH3, DUS3L,
RAB3GAP1, RPL7L1, RABIF, AKAP8, WASHC3, BTBD3, JDP2, TMEM147, PTPN18, GLYCTK, PLK1, ZKSCAN2, UBA2, SRSF8, G6PC3, CNOT7, FPGS, SH3BGRL, CDK16, ITGB3BP, RING1, MAGEA6, ZBTB22, RAB27A, KCMF1,
GATAD2B, PLSCR3, PSME3, FYCO1, EDN1, CDA, NFIB, PALM, PHF5A, UBXN6, KPNA2, B4GALT2, PLAC8, USP48, TNPO1, INTS10, SMIM13, GSTK1, PARD3, SLC2A4RG, COA4, NT5C3B, DIS3L, SLC35E2B, FTO,
JADE1, ANXA7, PGM5, OGFOD3, VPS36, LEPROT, ASPSCR1, ANAPC11, CENPH, MLF2, TSG101, SH3GL1, MRPS14, ARHGEF1, NRAS, RTKN, ACOT1, CCL26, USP25, MBOAT2, TIMM22, NCAPH, CACYBP, MED12, ARSI,
CDKN3, SUGCT, LAGE3, RBM39, ATP5F1A, PYURF, MRPS15, SRFBP1, SLTM, DPP3, PLPBP, CREB3L1, PLCXD1, CDCA8, TADA2B, NUDT8, CUX1, LHPP, ATF6, MESD, MRPS10, ZFP62, MRPL48, SARS2, C19orf12,
EXOC3, OPA3, BTF3L4, WDR33, MANEAL, ST6GALNAC5, TSC22D3, TMEM14B, HMGB1, KLHDC3, PMEPA1, USP34, ANKRD40, MDFI, DNAJC15, PON2, NUDT3, PPP4R3A, SLC39A13, RBBP8, RAB3B, MTHFD2L, GOT2, ADAM12, LAMTOR5,
ABCC3, TOMM5, UQCRFS1, SETMAR, BRD4, TRIP13, MAPRE1, UBXN2A, PPP4R2, SH3RF3, NUP188, CENPU, ZDHHC4, FUS, ADGRL1, PSMC4, EHMT1, MRPS11, TMEM248, GORASP2, ABHD14B, HOXA10, CDCA3, TBC1D22A, EIF2AK1,
ARLN, EXOSC3, MCAM, C1orf21, TGFBR3L, IPO5, ARHGAP29, TAF9B, PFDN4, HUWE1, ZBED1, NAT14, PNMA6A, CHMP4B, STMP1, KIAA0232, NSMCE1, ICMT, LMO1, DCP1B, LSM14A, SP2, FNTA, STARD8, EIF4B,
TMEM11, DDX19A, ATP5F1C, LAMTOR1, PARP1, FBXO7, BTG3, SEPTIN2, UBE2E1, MEAF6, FKBP4, EEF1A1, PRMT2, PLPP4, CEP57, VPS52, GPR176, ERGIC3, GOLGA4, TIMM8B, SMDT1, PLEKHO1, RETREG2, DTX3L, CD70,
MAP3K7CL, PKMYT1, NF1, TZMP1, NNT, HNRNPH3, PPP1R18, MPHOSPH6, OSBPL10, ZDHHC2, RNF115, NCAPD2, ATXN10, CLTA, DPM2, XRN2, HLA-B, ZNF827, SELENON, BMS1, ANLN, ACO2, CAMK2N1, PELP1, CCDC97,
DAB2, SGSM3, FADD, ATP5MF, HRCT1, CFDP1, EMB, BNIP3L, ZFYVE19, DOCK2, BCL7C, PHYHD1, SPINDOC, BOK, DNAJC13, PDHX, PLBD2, MRPL54, ZC3H11A, TRIP12, KMT5B, TRIB3, THBS1, NSD3, NDUFS6,
PDIA3, CALM3, GLI2, ZNF33B, FXN, PPCDC, SYNGR3, RTL8B, BAIAP2L1, POGK, ACIN1, PAFAH1B1, MYD88, IFNGR2, RASL10B, GP6, WDR41, WNT11, WNK1, VPS41, GSG1, EXOSC8, DAAM2, C6orf15, PVR,
WNT5A, TMEM238, ERBB2, MSH6, ELP6, ZNF146, TIMELESS, ADSL, SERP1, MN1, PLAC9, REEP3, DCPS, ZNF689, FIBCD1, PRPF40B, SLC3A2, TMEM255A, ATP11B, IPO7, RACGAP1, DERL2, MRPL16, TTC17, SHOC1,
RBM5, AHSA1, ANKRD17, ATF7IP, ZFAND2B, TMEM18, SLC35D2, ARL8A, PANK4, BNC2, ADAMTS12, TSKU, R3HDM1, BLOC1S5, PTPN14, SUCLA2, RHBDD3, DDX60L, GPRASP2, VAMP2, TBCB, COPRS, SLAIN2, FUT1, GJD3,
STARD13, CYREN, RAVER1, HMGA2, TDRD3, SP100, NECTIN4, PAPSS2, TRRAP, NOB1, DERPC, ZNF207, IFITM2, DENND4B, BEX2, SRSF4, USP24, FKBP1C, CCNY, PDIA4, IVNS1ABP, MB21D2, PLS3, DELE1, SLC4A2,
VPS4B, EIF1, GART, DNAAF5, ARPIN-AP3S2, ZFP64, NDUFA1, B9D1, MYCBP2, TIMM50, RBM15B, GNB5, B4GALNT1, INPPL1, LBHD1, APPBP2, NRIP1, DMTN, DCBLD1, FN1, CCNA2, C11orf58, RMI2, CHST3, ARHGDIA,
IFNAR1, PDS5A, PIP5K1A, UBL4A, EML3, SNX7, GTF3C2, SF1, ZCWPW1, PPP6R2, G3BP1, KATNAL1, FAAP20, SCAF11, PRRX2, SYTL1, IFT52, INPP5D, PTPRG, EGLN2, PCNX1, BUB3, ACTR2, TNIP2, RAP1GDS1,
PATZ1, NIPSNAP3A, AAR2, ILDR2, TLR4, ABLIM1, DDX41, RSF1, ENSA, SLC6A16, HDAC2, PBX3, RCAN2, HSPA9, WWC2, LPIN2, PTPRM, PEX2, NRSN2, UGP2, NEDD8-MDP1, ADAM19, PAGE2, YWHAH, NPFFR2,
GPX7, SAMD1, BCAR1, ZNF579, CLMB, VIRMA, SMG5, NUDC, EGFLAM, MRPL19, USP47, EIF3B, POLR2J, CHCHD4, ANKRD44, GATAD1, RECK, MUSK, ADAMTS6, B9D2, VARS2, SDK1, PEX11B, ZWINT, HINT3,
PCDHB5, TBC1D9B, CENPVL3, ECI2, RARG, INPP4B, PTPN23, SEC11A, WRNIP1, MLLT6, PDXK, GGNBP2, TMEM80, PTN, FNDC3B, CENPO, EHBP1, L3MBTL2, NAA20, CD276, SAV1, NAA50, STAT6, CIZ1, BRD1,
ARMH3, RXRA, TRNAU1AP, TRAF3, LDHB, CAV2, GHITM, MSRB3, MOB3B, PLCB2, AP3S1, VMA22, EPB41L2, IAH1, RXRB, TEX261, WDR45B, WEE1, TMEM43, RRM2B, TMBIM1, TMPRSS4, FAF1, UNK, RAMP2,
UBQLN2, ZNF608, FOXS1, DNAJB12, MRPS2, APOL1, GGH, NME1, MRPL18, KIF2C, CMAS, SLC35A4, GCFC2, SELENOF, MCMBP, SLC25A24, CD164, FAABTP, SYT17, YJU2, UBFD1, CPA5, KDM3B, CALU, MYO5A,
PRR7, PHLPP2, DENND5A, ALG14, SYTL3, HMBS, TACO1, MOGS, MGST1, GABPB1, NDRG3, SCAF1, MPDU1, HJURP, REST, PSMD11, SLC25A26, CARD16, PHLDB2, POLE4, NACA2, IMMT, SMIM20, LSM3, PABPC4,
SPAST, TYW3, POFUT1, ZHX2, C15orf61, IKBIP, NR3C1, RSPO4, AP1G2, COA1, TUBGCP2, AK6, SNX2, LETM2, BRIX1, FUT8, SLC5A6, SON, DDB1, GALNS, TRIP10, POMZP3, BORA, LOX, ANO6,
HMCES, PLAGL1, ZNF410, ORMDL1, S100A3, TNNI3, RHEB, TMUB1, ABCF1, MRPL35, PTPRN, RPS19BP1, NEK2, HMG20A, HUS1, ANKIB1, MBNL1, PTS, CFAP58, ADGRL2, TNRC6B, NDUFAF6, RFX1, DYRK1A, ABCB7,
NUP155, GCC1, PTCH1, APH1B, EIF4G1, DERL1, GLT8D1, CHD4, SDHC, IARS2, MAPKAPK3, KLHL13, SEMA6B, ACOT9, IPO11, TOPBP1, SNRPE, ALPL, MAK16, SYF2, PXDC1, HSD17B14, FUBP1, PPP1R3E, BFAR,
SH3GLB1, AP1S2, PRMT5, UBE2G1, EBI3, E2F4, NMT1, BANP, ZRANB2, RRM2, SH3BP5, ARL8B, OVCA2, TCEAL4, PTAR1, NBPF1, COQ9, THG1L, ZC4H2, NABP2, TOMM40L, DRAM2, SLC9D1, HPS1, TMEM223,
METTL1, NDUFS4, TCEANC2, PPP2CB, MYO3A, ESPL1, NCOA6, XIAP, PDE10A, UBA3, MRPS35, ZBTB7A, SORBS3, RUNX2, SMG7, RBM12, RPP30, SHISA9, NUP54, HAUS1, SPCS2, ARHGEF39, ALDH1B1, PGLS, CDC42BPA,
RND3, EHD2, SMNDC1, ZNF512, SNCG, HSD17B7, CLASP1, DYRK2, HMGN1, LANCL1, SLC39A14, TCEAL8, ZNRF1, SETD2, MAGI1, PGAM5, KBTBD4, TIMM10, GINS1, PFAS, CKLF, CT45A5, FBXL3, FUZ, NFIX,
SLC35F6, NPM3, TNRC18, DTNB, BMPR2, IL7R, CMC4, TACR1, RAD21, TRIM26, PLPP3, FBXO22, RPE, MCUR1, ST20-MTHFS, RNF169, EMC1, SLC35B2, MGAT5B, PRPF40A, MRPL47, AEBP1, DNM1, BLOC1S2, HOXB7,
NDUFA10, TWSG1, NDN, NOL3, TOP2B, TTF2, ADGRG1, MRPS27, HIGD1A, LYRM1, APOBEC3C, ZNF771, BTN2A1, PPARG, SPATA20, SMURF1, COL4A1, DTD1, DDOST, USP3, PSTPIP2, KAT5, BCL3, VDAC3, PODNL1,
GPR39, RNF187, TASOR2, KIFC1, GNPDA1, SRF, IL13RA1, TMEM69, CTF1, GRID1, ELP3, RBMS3, ARIH2, GNGT2, TMEM140, GATB, TTC39A, MED14, PPT1, SMG1, LRRN2, SLC71A1, CTNNAL1, ZMYM4, USP6NL,
NTPCR, EIF2S1, YME1L1, VPS26C, PRR11, PKN1, NRP1, PANK3, TSLIG3A, GALNT17, ZMYND8, IMMP2L, LRSAM1, ANKRD10, PRICKLE2, C5orf24, GUCY1A2, ZSCAN29, NPLOC4, PEX19, TMEM9, TCEAL6, OCIAD1, MAP3K4, NDUFA12,
TMCO1, EEF1E1, TRIP11, RPL22L1, SF3B2, YLPM1, PHC2, ZFP36L1, MTREX, SOS1, GLP2R, FRMD5, FIBP, CSTF2, CAMK2D, DDX51, SHLD1, SEC61B, SENP1, USP13, EZHIP, TMEM225B, ERAL1, SLK, TRABD2B,
N4BP1, TAOK1, RAB10, SLC16A2, POLR2G, MMADHC, ATP13A1, TMEM59, EXOSC7, PNPT1, KRT7, CDC27, FAM120C, ANKRD2, CSTF2T, TTC31, PHF8, BMP1, GRK3, SGCE, TRMU, SFXN2, MYO1E, CCAR1, RASGRF1,
ENO3, ANGEL2, MAGEB2, S100A4, DISC1, PLCE1, NRBP1, SGCA, DHRS11, SLC38A2, UBA5, DEXI, TSEN2, MALT1, ECHDC1, VAMP5, PNPO, ATG3, CKLF-CMTM1, CCDC43, C1RL, FLNA, PEX14, ZWILCH, NOL9,
NRF1, ZNRF2, DNAJB2, CENPL, ZNF346, DUS2, AHI1, SELENOT, NCALD, DENND5B, STXBP6, AP3M1, THOC5, RPS7, KIF5B, HAUS4, TRIM6-TRIM34, LDOC1, CLOCK, PLXNB1, FAM149B1, KCTD3, ZNF404, KIRREL1, COA5,
CKAP2L, SPTLC1, FAM168A, HECTD1, METTL5, PAGE2B, TNNC1, RPEL1, FAM114A1, TREH, WDFY3, ALOX5, BECN1, PM20D1, ZNF787, EIF2D, MMAB, MAPK6, DIAPH3, ORAI3, NDUFS8, MAP7D1, RIMKLB, MRPL42, COMMD1,
CXCL14, B3GLCT, PPP1R26, CADM4, FOXF2, EXOSC1, TAFA5, DPH3, RIPOR1, FGF21, RBMS1, WDR6, MYOF, KIF1C, COMMD3-BMI1, CENPS-CORT, PTGFRN, CYBRD1, DPEP2, UBE2F, PPIA, MIMS2, PLOD3, EPS8L2, MMS19,
TMEM167B, SNRPD2, RNASEK, VRK2, PRKACB, RBM4, ZDHHC12, SEH1L, CLIP4, SEC22C, SNX24, RPS6KA4, EFNB3, HNRNPH2, UACA, PPRC1, CD81, MAP2K4, MPP7, AOPEP, NUP153, NINJ1, EXOSC2, GTF2E2, ZNF609,
RAP1A, ATRX, MKKS, RAVER2, GOPC, FXYD6-FXYD2, TGIF1, URB2, SNTB2, LRRC20, RASSF8, LSM6, GRSF1, LRTOMT, DEDD, UBE2J2, CATSPERH, WDFY1, LRRFIP2, ELP5, MAPKAPK5, RNASEH2B, SS18, MRC2, TRAM1,
PGRMC1, AGGF1, ATXN3, RAP2C, TRIM44, TWF1, RWDD2B, CDHR3, RNF220, RPH3AL, SECISBP2, GAREM2, TMEM263, TMEM243, SAMD4A, FXR1, TMSB15B, TUT4, NREP, JRK, CCDC14, CPSF1, VPS29, SUDS3, CRADD,
PSMB4, MRPL57, PKP3, ZNF395, AJUBA, TM7SF3, SNAPC5, PPP5C, PVALB, YWHAB, ARFGAP3, LRRC1, CNIH3, RNF135, C4orf46, HOXB9, ZFHX4, DAG1, EXOC4, UBE2M, UHRF2, MAPKAPK2, ITCH, GPRC5A, ECSIT,
TRMT10B, DIDO1, PSPH, C12orf57, ALKBH3, SLC20A1, CTSZ, NPEPPS, TBC1D4, WDR4, RTCB, GABPA, BRWD1, UBE3A, POLR3C, SMAD1, GFER, CACFD1, IWS1, KLHL23, KDELR2, DNMT3A, PSRC1, CASC3, SNRNP40,
PSMB3, PPP2R2D, MTFP1, SFXN5, CCDC188, MSMO1, ACTL6A, SOX9, ERLEC1, LNP1, TMEM192, CRABP2, NEIL1, TSR1, WFDC3, DNAJC11, PNISR, SHROOM3, UXT
